Gene set: GANAB
Species: Homo sapiens
Database: Harmonizome dataset LINCS L1000 CMAP CRISPR Knockout Consensus Signatures
Description: glucosidase, alpha; neutral AB.  (NCBI Entrez Gene Database, 23193)
Link: https://ncbi.nlm.nih.gov/gene/23193
Set type: gene perturbation
Association: gene-gene associations by differential expression of gene A following perturbation of gene B
Measurement: gene expression by L1000 assay

Increased expression (249):
PCNA, S100A9, S100A8, CCN2, SERPINB2, MCOLN1, RB1, SPRR1B, CSTA, S100P, CEACAM6, CEACAM5, SPRR3, CXCL1, CXCL8, S100A7, CAMK2N1, CEMIP, SPRR2B, RPS4Y1, SPRR1A, EFEMP1, FRS2, SERPINB3, EMP1,
DUSP1, PI3, SIRT3, SCEL, TXNDC9, FERMT1, KDM5D, EIF1AY, RHOB, RAD23B, SPINK5, TPM2, AZU1, DNAJB9, TCF7L2, LYZ, KRT13, TM4SF1, IKBKE, MYB, C1QA, KRT6A, RHCG, ALDH1A3, SLC16A1,
CRCT1, TTN, SLC12A2, ECM1, EGR1, CLIC5, KRT6B, FABP5, RGCC, KRT15, ZMAT3, SERPINB4, HLA-DRA, NREP, CLC, VSNL1, CD9, TMEM45A, GLUL, PLIN3, ELANE, GASK1B, RNASE3, PLAU, B3GNT2,
SCARB2, SERPINB1, TNC, TPM4, FGFBP1, MCL1, SRGN, SELENOP, HLA-DQA1, LYPD3, ATP8B1, ALOX5AP, RNASE2, ZKSCAN1, TRIM22, GPATCH8, THBS2, DSC2, H1-0, CAPRIN1, CLCA2, CTSG, TIMP3, SERPINB5, ZNF750,
KLF4, KRT23, HSPB6, F2R, GPSM2, MYO1B, ZNF185, EAF2, BCL10, IRF6, FRMD4B, MPO, TRIM16, PRNP, MARCHF7, CITED2, DOCK4, CRNN, ZNF665, ZMIZ1, FCER1A, TACC1, CLU, PXDN, ACOX2,
STOM, SCAMP1, H2AC6, DMAC2L, KLF6, CDK14, JAG1, ZNF430, IVL, LY6D, PIP5K1A, GLTP, SIK1, CHMP1B, TIA1, CHP1, EHBP1, C1QB, TCN1, GSTA4, EPS8L2, ZEB1, AOPEP, DUOX1, COG5,
TMEM230, PUM2, CALML3, ITGA6, YAP1, HBEGF, DUSP5, EDEM1, EMC2, MEF2C, TMPRSS11D, RCBTB2, KLF7, TMEM14A, NCF2, ISG20, COX7A1, CLIP1, CALD1, DACH1, GRAMD2B, AZIN1, CHPT1, GUCY2C, GNE,
ANXA3, CDC42, STAB1, PPL, S100A14, PTBP3, IL18, DSTN, RAB11FIP1, MYBPC1, F13A1, CAB39, CLCA4, IL1RN, GPRC5A, RIOK3, ETHE1, MED6, KLK13, PREPL, RIN2, CNTN1, UBE2N, CCNA2, HPX,
HMGCS1, CEP68, DCTN4, MYL12A, SYBU, FGD6, CEACAM7, DSG3, CD69, TRIM5, YWHAQ, TSPAN1, MFSD1, SULF1, MYL1, ROBO1, MMP10, CDC42SE1, PMAIP1, IARS1, AGTR1, HNRNPA0, RAB1A, ENPP2, CRK,
CD163, PRTN3, SNAP25, PSMD10, GUSBP3, MATR3, LAPTM5, UBR5, KLK10, SDC2, CHGB, CLDND1, EXOC5, AKAP11, FMO4, GABRE, GABRP, THBS1, KLF9, IL6ST, TGFB2, HIGD1A, AOX1, ELL2

Decreased expression (249):
GNAS PLAAT3 TLCD3A HMGN3 PLAAT4 E2F2 FOLR1 TSPYL5 PROM1 AKR1C3 MAGEA3 PRDX2 UCP2 MYBL1 CX3CR1 COL6A2 ASRGL1 MBL2 MFAP3L STK10 VTCN1 UCHL1 ITM2C SLC20A1 CHST2
FTH1 CYBA EPCAM TACC3 CPVL GUSB PFKP CDC20 NKG7 ENPEP KCNJ16 LSM5 PPIE MCUB SORL1 LPCAT1 HERC5 SCGB2A1 MDK LYN PLAAT1 STUB1 TENT5A AURKAIP1 CHN2
GSTM3 CASP10 TIMM17B KLRK1 CDH1 NDUFC1 RGS16 LGR5 SST ASS1 NDUFB11 MAGED1 NPY1R TNS3 GALNT11 PNKP UBE2S SLC4A4 BSCL2 RUNX3 SUV39H1 DHRS2 DKFZP586I1420 PPIF KRT19
SCUBE2 GMPR IARS2 MATN2 EML3 HOXD1 FBP1 MRPS2 CLGN RAD23A GNA11 PRAME GUCY1A1 NKX2-2 ATP5F1E EIF3B AP2S1 SRPRA PHF1 HOMER1 TFPI2 NDUFB2 SLC39A8 CHI3L1 PPP2R2B
GAL IGHMBP2 DPY19L1 RADX DLK1 S100A4 ABHD17A FAM149A NIBAN1 BCHE SDF4 TGFBR3 AGR2 NUCB1 TMSB15A CHST12 AZGP1 ESYT1 SELENOW REG1A UBR4 PCSK1N SPINK1 NDUFA3 CD320
IDO1 BCAP31 DHDDS SNCA AMIGO2 LAMC1 PEG10 BRD2 CADM1 GTSE1 ABCA8 IGFBP5 GZMH TMEM255A MZT2A MT1M STX4 RETREG2 EXOSC10 HEXA SNRNP70 FKBP11 GNG11 ELOB CP
MEA1 IFI6 G0S2 ERGIC3 SLC6A8 LGALS2 GTF3C1 WIPI2 EIF3G PPP1CA MMP7 CCNE1 NELFCD TMEM258 ADRM1 CDIPT POLD2 IQGAP2 XPO6 SIDT2 KIF1A EPHX1 LGALS3 APOL1 MLPH
RRAGD PDXK PPARG TUBG1 HAUS3 TMT1A MECOM CA2 TBL1X GARS1 SCG5 ATP6V0E2 USP11 GPR18 PLOD1 PSMD2 NECTIN3 GCHFR TPSAB1 HAMP DAXX G6PD SCAND1 CDR2L PPT1
DDX56 PRDX4 RPN2 CAMKK2 WWC3 RAP2A STC1 ARG2 TIMP1 SERPINA6 CNPY3 PI4KB TGFB1 PTN SERPINA1 ZNF395 HOMER2 UBA1 AMDHD2 XIC P2RY14 PCDH17 HMGN2 CNPY2 ABCB6
CCNF TCEAL2 QPRT ADIRF ARMCX6 PLXND1 PPIB SPG7 RHOBTB3 KLRC3 GOLGA8H PLLP TMED1 PLCB3 RBL2 CDK11A PLA2G12A VAV3 TEX30 HOXC10 NID2 ABCA3 LINC00623 PLEKHO1
